Compound: cefalexin
Species: Homo sapiens
Database: DSigDB
Evidence: expression signature from Connectivity Map microarrays

Down in HL60 cells (29):
BRIP1, CAPRIN1, DDX3X, ITGA4, ERLIN1, CXCL8, RRM1, LMAN1, EIF2S3, CLIC4, API5, STIP1, YWHAZ, NXT2, PRKAR1A, FH, SPTLC1, UBXN4, CCNE2, MARCHF7, CDV3, TMX1, PSAT1, VAMP3, FLI1,
UBA6, TMED2, ADAM10, CD46

Down in MCF7 cells (1):
- APP (amyloid beta precursor protein)
